Organism: Homo sapiens
Source: Harmonizome dataset Carcinogenome Chemical Perturbation Carcinogenicity Signatures
Set type: small molecule perturbation
Association: gene-small molecule perturbation associations by differential expression of gene following small molecule perturbation
Measurement: gene expression by L1000 assay

Increased expression (14):
- MAMLD1 (mastermind like domain containing 1)
- PLCB3 (phospholipase C beta 3)
- LYN (LYN proto-oncogene, Src family tyrosine kinase)
- RBP4 (retinol binding protein 4)
- SNX11 (sorting nexin 11)
- BZW2 (basic leucine zipper and W2 domains 2)
- TPD52L2 (TPD52 like 2)
- CCNF (cyclin F)
- ALG8 (ALG8 alpha-1,3-glucosyltransferase)
- MNAT1 (MNAT1 component of CDK activating kinase)
- CLNS1A (chloride nucleotide-sensitive channel 1A)
- SYNGAP1 (synaptic Ras GTPase activating protein 1)
- RSF1 (remodeling and spacing factor 1)
- AAMDC (adipogenesis associated Mth938 domain containing)

Decreased expression (7):
GDF15, LMTK1, BPHL, DKKL1, KRT14, ZNF76, TCTA

Gene set: CRCGN017_MCF10A.TP53.M_24H:C09
sr1664 1.11 um perturbation at 24 h in MCF10A.TP53.M (Carcinogenome)
